Set: BRD-K65602491
Species: Homo sapiens
Database: Harmonizome dataset LINCS L1000 CMAP Chemical Perturbation Consensus Signatures
Set type: small molecule perturbation
Association: gene-small molecule associations by differential expression of gene following small molecule perturbation
Measurement: gene expression by L1000 assay

Increased expression (215):
PHAF1, EDN3, LOC202181, RTL8C, FBN2, HMGA2, F2RL2, LTBP4, RET, ABLIM3, GDNF, HYDIN, HTN1, ESRRB, PNMT, COTL1, CCDC85C, KXD1, KBTBD11, RBMS1, STARD8, IL36R, LAMC3, TNIP2, GPR50,
NME4, AGRP, DUSP1, HGF, SLC2A3, SLC22A13, PFN1, SCNN1B, PFKFB4, FLT1, TMEM204, LETM1, ACKR2, KRT9, PMVK, VIM, FXYD5, GPR20, EMP3, ENTREP3, HTN3, KDM4B, KRT1, RGS5, AQP3,
PLCE1, SLC12A3, ITPRID2, IER3, PPP1R15A, FAM114A1, DDOST, RXRG, NRXN1, CD34, SLC28A1, CHP2, PDE6B, HSPB1, OR2C1, ARHGEF40, APRT, UBTD1, LIPF, ARAP3, TSR3, VILL, EGFL7, TNS2, CCL2,
MTNR1B, CSNK1G2, BBOX1, PIGR, SAP30BP, ZNF154, LIMCH1, ADCYAP1R1, SMR3B, SYDE1, STAB1, RTL8A, FAM174C, ABCG2, MSN, CPA4, GYPC, EIF4EBP1, SLCO2A1, SLC16A8, EFEMP2, NR2F1, HIVEP3, PCBD1, GUCA2B,
FHOD1, SLC75A1, TNPO3, ADAMTS8, P4HB, GNG12, MYO1C, RASGRF1, GKN1, ARMCX3, FN1, PLPP3, RPL13P5, SIRT6, CPNE6, ABL2, PDZK1IP1, LORICRIN, GSTK1, NELFA, KCNQ3, NRIP2, TPH1, NETO2, BCL2L10,
OLAH, SNAI1, OLFML2A, MICAL1, DSN1, ATP6V0E2, YWHAH-AS1, STRA6, MUC7, RIPOR1, MT4, ADORA1, TOR4A, GGT5, SCIN, UBAP2L, ICAM1, CLDN18, ETV3, SCTR, CAPN6, CTBP1, KCNA4, DCHS2, BAG1,
CHAD, EVA1B, MYL9, BMP4, SHC1, PLIN3, CAPNS1, PCNX2, SPTBN5, ZNF667, PDCD11, TRIM9, TMEM143, PDE12, FES, KCNG1, CPLANE2, PROCR, VPS53, AMH, ADTRP, KLF6, GNL3L, SLC2A11, ATN1,
NPAP1, PBXIP1, KRT76, NEURL1, DNAJB2, EIF3K, ANKRD11, TRADD, LY6G6C, LYPLA2, NEFM, CTSE, GAST, LRP5L, DNAJC7, TNFRSF21, LRP2, BPY2, SEPTIN9, WWC1, OXA1L, SHBG, ZNF385D, PTK6, MYH15,
CA7, HLA-C, FOXF1, RNH1, LUZP2, ATP5MC2, SYT2, TRPC2, CD28, ESPN, TRPM6, EHD2, SPINK5, DRD3, CAPN2

Decreased expression (193):
COMP, NAA50, PBRM1, CCN5, PPP3CB, ZNF443, ADI1, LRRC15, PDLIM3, COL11A1, INTS8, ZNF200, DECR1, SC5D, MIOS, HGD, PSMG2, DOP1A, CEP55, TDO2, HSD17B1, PSMC6, ODC1, SEPHS2, SAR1B,
CILP, ESRP2, TMEM242, EPYC, NAPG, STARD7, MTDH, ZFPM2, F5, CYP2E1, ZMPSTE24, BEST1, XPO1, MAPK1IP1L, GPNMB, G3BP1, OMD, GAS1, NDC80, CCT6A, TM9SF2, INTS6, SFRP4, ZBTB18, RESF1,
ZSCAN31, UBE2W, SP4, CRNKL1, SOHLH2, DHPS, NPTN, ATP6V1A, PIK3R1, RMDN3, COL10A1, NUP155, HSP90B2P, UFL1, CPNE3, PPP1CC, PSMA6, ENPP1, RCN2, HMMR, FGF7, IFNG, ZFAND1, RNF6, RDH14,
MICB, CEP76, MTREX, STUM, C5orf15, LMO7, NXF3, HNMT, GALNT1, PEX13, MRFAP1L1, PRUNE1, MED4, PCMT1, CCR5, USP1, ZNF24, PSMB1, AOX1, SMC4, STK17B, COPS8, POLR2B, HACD2, CKAP2,
APOM, PBK, BICRAL, WT1, STEAP1, ALG6, TREM1, ENY2, MFAP3, API5, GAN, FYCO1, CDK1, RGS17, ECM2, DCP2, DKKL1, C1GALT1, GPSM2, GLO1, RPS15A, SORL1, EGR3, SLC30A5, FBXO34,
SAMD9, THOC7, C21orf91, APOA1, MYL2, NOL4, PTGIS, KPNA3, DKFZP586I1420, TTK, ZFP64, CCDC186, ANKRD46, PLA2G2A, CKM, ENPP4, ATP6V0B, PRRX1, LCMT2, HSDL2, SLC25A4, NDUFV2, IRS1, VAPA, RWDD2A,
CSRP3, BLTP3B, ERMP1, STK3, REEP5, PTPN22, PEX11B, DCN, E2F3, CASP3, ANKRA2, UBE4A, EPS15, CLASP2, MYH1, PSMA4, ZMIZ2, ELOC, PDCD2, VPS26A, GZMB, METAP1, PPP1R7, YIF1A, PDLIM5,
AKAP11, RRM2, RPL7A, RACGAP1, NRBF2, CKMT2, COBLL1, LPIN2, NR6A1, ITGB5, CCNB2, MCCC1, ZNF266, GYG1, CEP192, ZNF37BP, GABPB1, NUP133
